Organism: Homo sapiens
Source: Enrichr library Sciplex Drug Perturbation Signatures 2025
Set type: genes differentially expressed after treatment with a drug or compound
Resource: https://jaspar.elixir.no/

Up-regulated or higher (499):
ABCA10, ABCC5, ABHD17B, ABHD17C, ABTB2, ACACB, ACSL3, ACYP2, ADAM10, ADAMTS19, ADAMTS9, ADCY1, AFF1, AFF4, AGGF1, AHI1, AK3, AKAP8L, ALCAM, ALDH6A1, ALDH7A1, ALG13, ANKRD13D, ANXA6, ARFGEF1,
ARID2, ARID5B, ARIH1, ARPP19, ARSD, ASTN2, ATAD2B, ATG14, ATN1, ATP1B1, ATP2A3, ATP6V0D1, ATP6V0E1, ATP6V1G1, ATP8A1, ATP8B1, ATRNL1, ATXN1, ATXN3, ATXN7L1, AVL9, BAG1, BAMBI, BASP1, BBS9,
BCAS1, BCAS3, BCL2, BICDL1, BICDL2, BLTP3B, BMERB1, BRAF, BRWD1, BRWD3, BTBD9, C1QTNF6, CACNA1D, CACNB2, CADM1, CALCR, CANX, CAPN1, CBX4, CCDC125, CCDC170, CCDC47, CCDC7, CCNI, CCSER2,
CD164, CD44, CD55, CD59, CDC42SE1, CELSR2, CEMIP2, CHD6, CHML, CHPF, CHPT1, CITED2, CMBL, CMYA5, COBL, COG7, COX6C, CPE, CRACD, CSNK1A1, CTSA, CTSD, CUL4B, CUX1, DCDC2,
DCLK1, DEPTOR, DHCR7, DIPK2A, DLG5, DMXL1, DNAAF1, DNM1, DOP1B, DPP9, DSCAM, DTNA, DUSP16, DYNC1H1, DZIP3, EEIG2, EFNA5, EIF4G3, ELAPOR1, ELF3, ELP2, EPB41L1, EPB41L5, EPC1, ERBB2,
ERBB3, ERBB4, ERC2, ERI3, ESR1, EVL, EXOSC6, EZR, FAM234B, FARP1, FAT1, FBP1, FBXO11, FDFT1, FHIT, FLNB, FNBP1L, FNBP4, FOSL2, FOXJ3, FOXO3, FOXP1, FRMD3, FRS2, FUT8,
FXYD3, FZR1, GAB2, GABPB2, GATA3, GFPT1, GFRA1, GGA2, GGPS1, GIPC1, GLCE, GLG1, GOLGB1, GPATCH8, GPHN, GRB2, GREB1, GSK3B, GTF2I, GTPBP4, GULP1, H2BC5, HEATR6, HERC2, HERC4,
HIPK2, HIVEP3, HLTF, HNRNPK, HP1BP3, HS3ST3A1, HS6ST1, HSH2D, HSP90B1, HSPA5, ICA1, IER3, IFT43, IGF1R, INSR, INTS13, IP6K1, IRF2BP2, IRS2, ISG20, ITGB5, ITPK1, ITPR2, ITPRID2, JAK2,
JMJD1C, JUND, KAT2B, KAT6B, KDM4B, KIAA1217, KIAA1549, KIF13A, KIF13B, KIF1B, KLF3, KMT2C, KRIT1, KSR2, LAMA4, LAMTOR1, LARGE1, LARP4B, LDLR, LMBR1, LMNA, LNX2, LONRF2, LPGAT1, LPP,
LRIG1, LRMDA, LRP10, LRRC58, LRRFIP1, LYPD6, LYPD6B, MACF1, MACROD2, MACROH2A1, MALRD1, MAN1A1, MAP3K8, MAP4K3, MARCHF6, MAST4, MAU2, MBD5, MBOAT1, MCCC2, MDGA2, MED13L, MED23, MGAT4A, MICU2,
MINDY1, MINDY2, MLPH, MMAB, MREG, MRRF, MTFR1, MUC5B, MXD4, MYLIP, MYO16, MYOF, MZT2A, NAALADL2, NAV1, NAV2, NBEA, NBPF1, NCAM2, NCOA1, NEDD9, NFX1, NLK, NMD3, NOS1AP,
NPEPPS, NQO1, NR3C1, NRF1, NSMCE2, NT5C2, NUCB1, NUCB2, NUFIP2, NUMB, OPHN1, P2RX4, PAK4, PAN3, PARD3B, PAWR, PBX1, PDCD4, PDE10A, PDE3B, PDE4D, PDE8A, PDIA3, PDLIM5, PGR,
PHGDH, PHTF2, PIGM, PIK3R1, PITPNC1, PKIB, PLCB1, PLEC, PLEKHB2, PODXL, POGZ, PPFIA1, PPM1H, PPP1R2, PPP2R2A, PRDX1, PREX1, PRICKLE2, PRKCE, PRKCH, PRKCSH, PRKG1, PRKRIP1, PRLR, PRSS23,
PRUNE1, PSD3, PTPRG, QRICH1, RAB10, RAB2A, RAB30, RABEP1, RACK1, RALGAPA2, RANBP10, RANBP9, RAP1GDS1, RAPH1, RBM26, RBM47, RDX, REEP3, RERG, RET, RFTN1, RFX3, RGS6, RHPN2, RMND1,
RNF111, RNF115, RNF149, RNF19A, RNF43, ROBO1, RPL13A, RPL14, RPL15, RPL18, RPL29, RPL34, RPL37A, RPS14, RPS2, RPS20, RPS28, RPS3, RPS5, RPS6KA2, SAFB2, SAMD12, SAR1B, SCAP, SCFD1,
SEC16A, SEC31A, SECISBP2L, SEMA3B, SEPTIN9, SERF2, SESN3, SEZ6L2, SFTPA2, SFXN1, SFXN2, SGCG, SGMS1, SGPP1, SGSM2, SH3BP5, SH3GLB2, SIAH2, SIPA1L1, SLC1A2, SLC24A3, SLC25A29, SLC25A36, SLC26A2, SLC2A10,
SLC35F5, SLC38A1, SLC38A2, SLC39A6, SLC4A10, SLC7A2, SLC7A5, SLC9A8, SLTM, SMARCD2, SMG6, SMIM14, SNED1, SNTB2, SNX14, SNX8, SPDEF, SPIDR, SPTSSB, SQLE, SQSTM1, SREBF2, SRSF11, SRSF4, SSR1,
ST3GAL4, STARD13, STC2, STK40, STX16, SVIL, SYNE2, SYNPO2, SYT10, SYTL4, TACSTD2, TATDN1, TBC1D9, TBCK, TBK1, TBX2, TENM3, TENT2, TENT5A, TESK2, TFF1, TFF3, THOC2, THSD4, TIMP3,
TIPARP, TJP1, TLE1, TM7SF3, TMC4, TMCC1, TMED3, TMED8, TMEM117, TMEM120B, TMEM245, TMEM87A, TMPRSS4, TNRC18, TOB1, TRIM66, TRPS1, TSTD1, TXNIP, UBAP1, UBE2I, UGT2B15, UNC13B, USP32, USP40,
USP43, USP8, UST, VPS13B, VWA8, WDR44, WIPF1, WWOX, WWP1, XBP1, XKR6, YME1L1, YPEL3, ZFAND6, ZFHX3, ZFYVE1, ZHX2, ZIC1, ZKSCAN1, ZNF148, ZNF346, ZNF609, ZNRF3, ZSWIM6

Down-regulated or lower (498):
ABHD2, ABL1, ACBD6, ACTG1, ACTN1, ACTN4, ADGRG6, ADIPOR2, ADRM1, AFG2A, AGFG1, AGR2, AHNAK, AK1, AKAP13, ANKFY1, ANKRD11, ANKRD17, ANKS1B, ANP32B, ANXA2, AOPEP, AP3B1, APBB2, APRT,
AREG, ARFGEF3, ARHGAP35, ARL15, ARSG, ASAP1, ASCC3, ASH1L, ATAD2, ATF7IP2, ATG13, ATP2A2, ATP5F1B, ATXN2, AUTS2, B4GALT1, BAZ1A, BCAS2, BDP1, BLTP2, BMP7, BMPR2, BPTF, BRCA1, BRCA2,
BRD4, BRI3BP, BRIP1, BSG, BTBD2, CACNG4, CADPS2, CAMK1D, CASK, CASP8AP2, CBFA2T3, CBFB, CBX3, CCDC6, CCND1, CCSER1, CD151, CDC73, CDCA4, CDV3, CELF1, CENPF, CENPP, CEP350, CFDP1,
CHCHD3, CHD4, CHD7, CHLSN, CHST15, CKAP5, CLSTN1, CLSTN2, CMTM4, COL18A1, COL4A5, COP1, CPA6, CSE1L, CTCF, CTNNA1, CTNND2, CUEDC1, CUL1, CUL3, CXXC5, CYRIB, DCAF7, DDX17, DDX6,
DEK, DGKH, DIAPH2, DIDO1, DNAJC5, DNASE1L1, DNM2, DNMBP, DOCK7, DSPP, DTD1, DYNC2I2, E2F3, ECE1, EEF1A2, EHBP1, EIF4B, ELF2, ELOF1, EMCN, EMP2, ENAH, ENO1, EPS15L1, ERCC3,
ESRP1, EYA2, FAF1, FAM168A, FAM193B, FANCA, FANCC, FANCI, FBXL18, FGF12, FGF13, FIS1, FKBP5, FLNA, FOXK2, FRMD5, GALNT6, GAN, GAPDH, GART, GATAD2A, GINM1, GINS2, GLI3, GMDS,
GNA13, GNA14, GNAS, GNB2, GOLGA2, GPC6, GPRC5A, GRAMD1A, GTF2IRD1, GTF3C1, H3-3B, HACD2, HDGF, HDGFL3, HECW2, HELLS, HIF1A, HM13, HMGB1, HNRNPR, HNRNPU, HS2ST1, HSP90AA1, HSPA9, HSPB1,
HUWE1, IARS1, IDH2, IFI27, IFI6, IGFBP5, IMMP2L, INO80, INPP4B, INTS2, INTS6, IQANK1, IQGAP1, ITGB4, JARID2, JPT1, KANSL1, KAZN, KCMF1, KDELR1, KDM2A, KDM2B, KDM5B, KHDRBS1, KIAA1671,
KMT2E, KNTC1, KRT18, KRT19, KRT8, KRT80, KTN1, L2HGDH, LAMP2, LARP1, LARP1B, LDLRAD4, LGALS3, LIMS1, LMAN2, LMNB1, LOC112694756, LRIF1, LRP1B, LY6E, MAGI3, MAN1A2, MAP3K1, MAP3K2, MAP3K20,
MAPK1, MAPKAP1, MARCHF7, MARK3, MAST2, MASTL, MB21D2, MBOAT7, MCM6, MCM9, MED12L, METTL8, MGAT5, MGP, MIS18BP1, MKI67, MLLT10, MLLT3, MORF4L1, MPP2, MRFAP1, MRTFA, MSI2, MTHFD1L, MUC16,
MYB, MYCBP2, MYH14, MYH9, MYO1B, NALF1, NCAPG2, NCKAP1, NCKAP5, NCOA3, NDUFS5, NEBL, NF1, NFIB, NHERF1, NHS, NHSL1, NIPSNAP1, NOL10, NOTCH2, NPLOC4, NR2F2, NR6A1, NRCAM, NRIP1,
NRP1, NT5C3A, NTN1, NUCKS1, NUDCD1, NUP107, NUP160, NUP98, OSBPL1A, P4HA1, PA2G4, PACS1, PACS2, PACSIN2, PARD3, PARD6B, PBX3, PDS5A, PDXK, PDZRN3, PFKFB3, PFN1, PHIP, PITRM1, PKM,
PLK2, PMEPA1, POLA1, POTEF, PPDPF, PPIB, PPL, PPM1D, PPM1G, PPP1R15B, PPP1R21, PPP2R2C, PPP2R2D, PPP2R5C, PPP6R3, PRC1, PRIM2, PRKAR1B, PRKAR2A, PRKDC, PRPF6, PRPSAP1, PRR11, PRR14L, PRRC2B,
PSMA7, PSMD1, PSMD12, PTGES3, PTK2, PTMA, PTPRE, PTPRK, PTRH2, PUM1, PUS7, PXDN, QKI, QSER1, QTMAN, RAB31, RAD23A, RAD51B, RAD51C, RAD9A, RAP1B, RAPGEF1, RASGRP1, RC3H1, RCOR1,
RERE, REV3L, RHOD, RNASE12, RNF24, RNGTT, RPL12, RPL32, RPL35, RPS21, RPS6KB1, RPSA, RPTOR, RSF1, RTF2, RTN3, RTN4, RUFY2, S100A10, SACK1B, SAPCD2, SCAF11, SCAI, SCARB1, SCD,
SCLT1, SCRN1, SCUBE2, SEMA3C, SEMA4B, SENP5, SEPTIN7, SERPINA3, SERPINH1, SET, SETX, SFPQ, SH3D19, SHISA9, SIDT1, SIL1, SIN3A, SKA2, SKIL, SLC20A2, SLC25A25, SLC44A2, SMAD3, SMARCC2, SMIM44,
SMYD3, SOS2, SPNS1, SPRED2, SPTAN1, SRPK2, SSR4, STAU2, STK24, STRN3, SUCO, SULF2, SYT12, SYTL2, TACC1, TANC2, TANK, TASP1, TCF12, TCF7L2, TET2, TET3, TGFB2, THADA, THBS1,
THOC7, TIAM1, TLK2, TMBIM6, TMEM150C, TMEM164, TMEM64, TMPO, TMSB10, TMSB4X, TOM1L2, TOP6BL, TPD52L1, TPI1, TPM3, TPX2, TRAP1, TRAPPC9, TRERF1, TRIM37, TRIM56, TSEN54, TSPAN15, TUBA1B, TUBA1C,
TUBB, TUBB4B, TUBD1, TUG1, UACA, UBA1, UBAP2, UBC, UBE2D2, UBE2K, UBE2L3, UBE4A, UBL3, UBL4A, UBN1, UBTF, UGDH, UIMC1, ULK1, USP6NL, VAPA, VAPB, VAV2, VAV3, VCP,
VKORC1L1, VMP1, VPS13A, VPS72, WAPL, WASL, WDHD1, WDR33, WDR62, WDR73, XPO1, XRCC5, XXYLT1, ZC3HAV1, ZDHHC20, ZFP36L2, ZFR, ZNF217, ZNF367, ZNF638, ZNF721, ZNF804B, ZRANB3

Gene set: MCF7 DASATINIB 1ΜM 24H
